# Mitoxantrone (dihydrochloride)_Hs 766T

Organism: Homo sapiens
Source: Harmonizome dataset Tahoe Therapeutics Tahoe 100M Perturbation Atlas
Set type: drug perturbation
Association: gene-drug perturbation associations by differential expression of gene following drug perturbation
Measurement: gene expression by RNA-seq

Mitoxantrone (dihydrochloride) perturbation in Hs 766T cell line (Tahoe Therapeutics)

Increased expression (100):
LMO7, PDE4D, CD55, HSP90AA1, PTK2, EXT1, KCNMA1, HMGA2, GBE1, PALM2AKAP2, HIVEP2, MACF1, IL1RAPL1, KLF5, DST, ZSWIM6, ASAP1, INTS6, SIK3, HERC4, AKAP13, MT2A, BCAR3, INPP4B, RASAL2,
FNDC3B, SYNE2, HDAC9, SLC35F3, RAI14, IFI44L, MAP4K4, HSPH1, RNF217, SEMA3C, JMJD1C, SVIL, EFNA5, ASPH, TEAD1, ALCAM, PDLIM5, DOK5, NEDD4L, ANO1, HSPA8, AGAP1, MBNL2, PITPNC1, PSD3,
DPYD, STAT1, NFATC2, SLK, HIVEP1, ANKRD28, KCNK1, DGKH, EEF1A1, DSPP, TPT1, MKI67, SRGAP1, SP100, CAMK1D, ARHGAP21, RIGI, LRP1B, PMEPA1, IFIT3, PRSS23, LPP, FRMD6, ESYT2, TBC1D8,
PEAK1, ABTB2, MED13L, HAS2, MTAP, HNRNPA2B1, EPS8, EIF3A, UTRN, IPO7, PPP2R2A, MAML3, EIF2AK2, HIVEP3, VEGFC, TXNIP, SPIRE1, TSC22D1, FNIP1, LAMA4, CALB1, CSNK1A1, TENM4, MBNL1, BARX2

Decreased expression (100):
FLNB NDRG1 GAPDH CEMIP EMP1 LOC112694756 NAMPT UBC ANXA2 PHLDB2 LDHA KRT17 TMSB10 AHNAK HSPA5 ARL6IP1 MINDY2 PGK1 BCL2L1 ENO1 ANKRD33B TIMP3 RBM39 CALU FSCN1
HM13 FLNA SEC31A CTNND1 FOXO1 HSP90B1 NRG1 SULF1 SEMA4B HSPG2 POTEF OSMR NEK7 COPA ADAMTS16 GPRC5A CANX ITCH H1-0 NCOA3 ACTN4 CD99 ARFGEF2 OGA LMAN1
SLC45A4 ITGA3 GARS1 COPB1 PODXL STC1 PLAT UBE2V1 TRIO LDLR GOLGA4 EPHA2 CUL4B ATP1B1 DUSP6 MORF4L2 ITGA6 RIN2 PTMA P4HB NPEPPS SLC6A6 MARCHF6 CAP1 PJA2
ARPC2 MEF2A PKM ITGA2 LAMA5 HDLBP SERINC3 SQLE CD9 DHRS3 ARF4 TPM4 WASF2 RAB22A SDCBP ITSN1 CAVIN1 SRP54 GOLGA2 ARHGEF10 EGR1 CAPN2 PTP4A2 COL17A1 NLRP1
